Gene list: Hdac3 Intestinal Epithelial Cells specific deletion of HDAC3 mouse GSE50189 sample 1550
Species: Mus musculus
Database: Enrichr library Gene Perturbations from GEO
Study: GSE50189
Set type: genes differentially expressed after knockdown, knockout, mutation or overexpression of the named gene
Resource: http://www.ncbi.nlm.nih.gov/geo/

Up-regulated or higher (264):
Reg3g, Dusp6, Olr1, Vnn1, Lyz1, Tnf, Ifit2, Cpt2, Ckb, Il1rn, Cbr3, Lrrc59, Kdm5d, Gsta1, Tlcd3a, Mgat4b, Reg3a, Gch1, Bkgd, Dpysl3, Hmga1b, Slfn4, Ehhadh, Sptssb, Apoc2,
Tbl1xr1, Pnliprp2, 2010106E10Rik, BC021614, Ndrg1, Gm9917, Sis, Muc4, Hadha, Gdf15, Fabp6, Txnrd1, R3hdml, Tmem37, Pdk4, Gsap, Gpt, Cst6, Wwc1, Abcc2, Tnfsf9, Slc25a34, 2310079G19Rik, Hk2, Bex2,
Ier3, Ache, Rdh9, Abcg8, Vopp1, AI747448, Plet1, Ripk3, Pgm2, Slc25a45, Plaur, Gsta4, Ubd, B4galt5, Mrpl38, Zfp672, Asns, Cdc42ep2, Insig1, Aspa, Mgll, Plac9, Gadd45b, Lypd8l, Akr1b8,
Krt23, Lrrc8d, Ceacam2, Cd177, Reg3b, Bglap3, Uty, H3c3, Gclc, Agpat2, Nts, Pyy, Odf2l, Tmem236, Acacb, Gprc5a, Gcg, Bcl3, Ppy, St3gal3, Plscr1l1, Rundc3b, Ero1a, Areg, Spmip3,
Chd3, Gsta3, Ceacam10, Scd2, Neurod1, Ctsc, Ddx3y, Wfdc17, Ndufaf6, Gm14137, Rbp7, Fabp1, Gpd1, Eno3, Ereg, Bmp8b, Gsta5, Dcbld2, Acot4, Gk, Slc11a2, Or52ab7, Wfdc18, Acadl, Lpcat4,
Cidec, Mt1, Sp5, Aqp8, Lss, Myl7, Eif2s3y, Tcf23, Ndufs3, Aqp4, Defa3, Slc51b, Fgl2, Slc6a19, Tm4sf5, Sval1, Galnt3, Sema7a, Angptl4, Snrpn, Por, Nr0b2, Chga, Fads1, Trpv6,
Fmo5, Ddit4, Ttyh1, Iapp, Pbp2, Defa6, Nicol1, Eef1g, Ada, Tm4sf4, Plin3, Lrrc8b, St3gal4, Ces2b, Mttp, Csta1, Igsf23, Midn, Sst, Dgat2, Gsdmd, Vmn2r42, Ccl25, Cldn2, Chac1,
Sqstm1, Ddah1, Ghrl, Ihh, Plk2, Abcd3, Ier5, Prap1, 5730507C01Rik, Scd1, Creb3l3, Npc1l1, Ccdc43, Gml, Me1, Cldn4, Tph1, Homer2, Map1b, Omp, Trim40, Apoa1, Defa17, Rbpms, Cyp2d26,
9030619P08Rik, Gstp2, Cotl1, Nadk, Mucl1, Cyp4f16, Defa25, Adgrl2, Tbl1x, S100a14, Cypt1, Defa23, Mrps18b, Cps1, Ace2, Slc9a3, Ramacl, Cxcl16, Bglap2, Ppcs, Cdk18, Duox2, Osmr, Vps37b, Tnip3,
Suox, Lrrc75a, Lgals2, Plscr1, Gm20854, Epha2, Ggt1, Gchfr, Duoxa2, Anpep, Idi1, Cck, Phlda1, Or2l13, Tsku, Tst, Tc2n, Maoa, Capg, Hadhb, Adh6a, Insl5, Zfp239, Zfp53, Nupr1,
1700056E22Rik, Hdhd3, H3c2, Tmem174, 2010003K11Rik, Apoa4, Slc25a20, Coq5, Abcg5, Stxbp5l, Defa37, Lpo, Vstm5, Depdc7

Down-regulated or lower (336):
1700001L05Rik, 5031410I06Rik, A4gnt, Aadac, Abat, Ace, Acer1, Acp3, Acsl1, Acvr1c, Acyp2, Add3, Adm, Aff1, Ahnak2, Akr1c14, Aldh1a1, Alpi, Ambp, Ang4, Ank, Ankrd44, Ano1, Anxa13, Aoc1,
Apob, Apol10a, Arfgef3, Arhgap20, Arrdc3, Asb11, Atp11a, Atxn10, Bche, Bend7, Best2, Bmp1, C1qa, Ca8, Calcb, Capn9, Casd1, Castor2, Cbs, Cc2d2a, Ccl28, Ccl9, Cd200l1, Cdc14b, Cela1,
Cers4, Ces1d, Ces1e, Ces1g, Cfb, Cftr, Chst4, Cimap1b, Clca1, Clca2, CLCA4, Cldn15, Cldn8, Clip1, Cmtm8, Cndp2, Col8a1, Cpm, Cpq, Cracr2a, Creb3l4, Crebrf, Crot, Ctso, Cwh43,
Cxcl13, Cyb5d1, Cyp27a1, Cyp2c67, Cyp2c68, Cyp2r1, Cyp39a1, Cyp4b1, Cyria, Cytip, D330041H03Rik, Dagla, Dapk1, Dgkh, Dhrs3, Dio1, Dll1, Dynlt2b, Edn1, Edn3, Egr1, Eid1, Elapor1, Enpp1, Entrep1,
Ephx2, Ern2, Etnppl, Fap, Fas, Fbxo32, Fgfr2, Fmo1, Fxyd3, Fxyd4, G530012D18Rik, Gal3st2, Gal3st2c, Galc, Galnt5, Gbe1, Gbp2, Rgs16, Ggh, Ghr, Gjb3, Gjb5, Glb1, Glrx, Gm1123,
Gm14207, Gm3002, Gm3636, Gnai1, Gng11, Gng13, Golim4, Gpam, Gpt2, Gramd1b, Grpr, Gsdmc2, Gsdmc3, Gsdmc4, Gsdme, Gvin-ps3, Gvin1, H1f2, H2-T3, Hao2, Hdac3, Hepacam2, Hexb, Hnf4g, Hoxd10,
Hpd, Hpgd, Hsd11b2, Hsd17b13, Id2, Ido1, Ikzf2, Il15, Il18, Il1r1, Ing3, Inpp4b, Irf7, Irgm1, Itgb6, Itpripl2, Iyd, Kcnf1, Kdm4c, Khdrbs3, Kit, Klb, Kyat3, Lama3, Lce3f,
Ldaf1, Lgr4, Lgr5, Lipo1, Lmo4, Lrat, Lrig3, Ly6g6c, Mal, Man2b2, Maob, Map3k5, Marcks, Mboat2, Mep1a, Mier3, Mkx, Mptx1, Mtf2, Myof, Naaladl2, Nceh1, Ndrg2, Nek7, Nenf,
Nmnat2, Nrep, Nrp2, Ntn4, Oaz3, Ogt, Osbpl6, P2ry4, P4ha1, Pals2, Pamr1, Panx1, Pck1, Pde2a, Pdia5, Pdzk1ip1, Peli2, Pik3r3, Pitx2, Plaat3, Plbd1, Plcb1, Pld5, Pllp, Pls3,
Ccn3, Ppp1cc, Prkacb, Prlr, Prnp, Ptger3, Rab33a, Rab3d, Ramp1, Rangrf, Rapgef4, Rasa4, Rasd2, Rbp1, Retnlb, Rhbdl2, Rhobtb3, Rhoq, Rigi, Rnf217, Rsu1, Scamp1, Scnn1a, Scnn1b, Scnn1g,
Sdc2, Selenow, Sema3c, Sema5a, Serpinb5, Setd7, Sfxn3, Sfxn5, Sh3pxd2a, Sh3rf2, Slc10a2, Slc10a5, Slc12a8, Slc15a1, Slc17a5, Slc22a4, Slc25a35, Slc25a36, Slc25a4, Slc27a2, Slc35e3, Slc37a2, Slc4a7, Slc60a2-ps2, Slco2b1,
Smpd1, Smpx, Snora62, Snora75, Sorl1, Sp100, Speer4d, Speer8-ps1, Spon2, Srd5a2, Ssbp2, St3gal1, St3gal5, St6gal1, Sult1a1, Sult1c2, Sycn, Syt14, Tac1, Tbx3, Tcp11l2, Tesc, Tfdp2, Tgfbi, Thbs1,
Thbs4, Tifa, Timp3, Tmed6, Tmem176a, Tmem176b, Tmem50a, Tmsb15l, Tmt1a2, Tmt1a3, Tnfsf10, Tns4, Lcp1, Tpm2, Tppp, Tppp3, Tpsg1, Trp53inp1, Trpm6, Trpv3, Tspan12, Tspan7, Ttll6, Ttr, Ugt2b5,
Vsig2, Wee1, Wfdc2, Xist, Xpnpep2, Xylt1, Zfp182, Zfp759, Zfp937, Zfp987, Znhit6
